Tofacitinib (citrate)_SNU-423
Homo sapiens, Harmonizome dataset Tahoe Therapeutics Tahoe 100M Perturbation Atlas

Tofacitinib (citrate) perturbation in SNU-423 cell line (Tahoe Therapeutics)

Set type: drug perturbation
Association: gene-drug perturbation associations by differential expression of gene following drug perturbation
Measurement: gene expression by RNA-seq

Increased expression (100):
FTH1 CD44 VEGFA IGFN1 ENO1 IGFBP3 MSN IL1RAPL1 ITGA2 MLPH EEF2 CDH13 MACF1 GLIS3 BNIP3 B2M PALM2AKAP2 IMMP2L DCBLD2 VMP1 ERRFI1 SMYD3 RASAL2 NAMPT SLC35F3
CALR CDCP1 JMJD1C AHNAK PTPRK IGF2BP3 UTRN ATXN1 AGAP1 SRRM2 CEP250 STC1 EIF3A RAI14 STAT3 ABTB3 APP TANC2 MYO10 EHBP1 PJA2 RASA3 TXNRD1 ATP2B4 SMURF2
PDE1C P4HA1 PACS1 JUN RERE ANO6 LDHA NAV1 PABPC1 MCL1 PLIN2 RACK1 ADAMTS6 ANXA5 PRKCA DIAPH2 PPP1R15A HSPA9 FOXP1 TNNC1 TPM3 LAMC1 YAP1 AKAP13 RUNX1
ARRDC3 TENM3 LRRFIP1 SPTBN1 ASAP2 NPAS2 BOD1L1 ARID1B AKAP12 ZEB1 NEDD4L EZR MT2A ESYT2 PBX3 GPC6 PDGFC CDK6 GOLGB1 ROCK2 CREB5 PTPN14 ZBTB20 CALU NCKAP5

Decreased expression (100):
SOD2, MARCKS, HLA-B, TMSB10, FNDC3B, FN1, VIM, SPARC, CADM1, STAT1, RPL23, SCD, CTSD, RPLP2, TRIO, GNAS, UGCG, MYOF, IER3, RPS6, RBM39, RPS24, WTAP, BASP1, IFIT3,
FTL, PARP14, RNF213, FBXO32, RIGI, RPS4X, GAPDH, PNRC1, RPL35A, IFI6, PTMA, BICC1, ATP2B1, TENT5A, RPL5, HSPA5, RPLP1, SPAG9, NT5C2, SERPINE1, RPS12, WDFY1, IFITM1, RPS21, PNISR,
HNRNPA2B1, HLA-A, RPL19, HELZ, VCAN, IFIT2, NAV2, RPL35, RPL32, TAPBP, PAPPA, SP100, TUBB, OGA, POLR2A, CD2AP, ZFP36L1, CENPF, RPS23, ZMYND8, RB1CC1, XRN1, COL1A2, EIF2AK2, LAMP2,
KYNU, PTBP3, PNPT1, ANKRD12, ISG15, MED13, STAG2, COL1A1, WSB1, KLHL24, RPL17-C18orf32, SYAP1, RPL28, DLG1, RPL34, SLC22A4, PHLDB2, TOP2A, RPL31, ACTG1, RPL8, HIF1A, IFITM3, RPL9, FUS
